Set: BA-28-XM73_0.1uM
Species: Homo sapiens
Database: Harmonizome dataset NIBR DRUG-seq U2OS MoA Box Gene Expression Profiles
Description: Dose=0.1uM, N-(4-methyl-3-(1-(6-(4-methylpiperazin-1-ylamino)pyrimidin-4-yl)-1H-imidazol-2-ylamino)phenyl)-3-(trifluoromethyl)benzamide (Novartis, 46839336)
Link: https://pubchem.ncbi.nlm.nih.gov/compound/46839336
Set type: drug perturbation
Association: gene-drug perturbation associations by differential expression of gene following drug perturbation
Measurement: gene expression by RNA-seq

Increased expression (15):
- SCNN1A (sodium channel epithelial 1 subunit alpha)
- MT2A (metallothionein 2A)
- MT1E (metallothionein 1E)
- ARF6 (ARF GTPase 6)
- PMEPA1 (prostate transmembrane protein, androgen induced 1)
- HSPB1 (heat shock protein family B (small) member 1)
- SERPINE1 (serpin family E member 1)
- CORO1C (coronin 1C)
- ACOD1 (aconitate decarboxylase 1)
- PER1 (period circadian regulator 1)
- RPL35 (ribosomal protein L35)
- BEX2 (brain expressed X-linked 2)
- TSPO (translocator protein)
- TAGLN (transgelin)
- SDF2L1 (stromal cell derived factor 2 like 1)

Decreased expression (1):
- TNNI3 (troponin I3, cardiac type)
